Organism: Homo sapiens
Source: Harmonizome dataset LINCS L1000 CMAP Chemical Perturbation Consensus Signatures
Set type: small molecule perturbation
Association: gene-small molecule associations by differential expression of gene following small molecule perturbation
Measurement: gene expression by L1000 assay

Increased expression (5):
AXIN1 CHN1 FXR1 RBKS RAPGEF3

Decreased expression (9):
- GAPDH (glyceraldehyde-3-phosphate dehydrogenase)
- DNAJA3 (DnaJ heat shock protein family (Hsp40) member A3)
- CDC20 (cell division cycle 20)
- NFATC3 (nuclear factor of activated T cells 3)
- MAVS (mitochondrial antiviral signaling protein)
- PSORS1C2 (psoriasis susceptibility 1 candidate 2)
- PCNA (proliferating cell nuclear antigen)
- NR3C1 (nuclear receptor subfamily 3 group C member 1)
- POF1B (POF1B actin binding protein)

Gene list: BRD-K09964242
